Organism: Homo sapiens
Source: Harmonizome dataset LINCS L1000 CMAP Signatures of Differentially Expressed Genes for Small Molecules
Set type: small molecule perturbation
Association: gene-small molecule associations by differential expression of gene following small molecule perturbation
Measurement: gene expression by L1000 assay

Increased expression (84):
XCL1, CAV1, AUTS2, P3H2, CPA3, PHF1, ADAM9, RNF130, H1-2, DOCK4, TGFA, ST18, SERINC5, MPHOSPH6, CD44, TBC1D8, CAV2, MYBPC2, CKM, RGCC, NELL2, DMXL2, 1060P11.3, PDLIM3, MEG3,
CAPN2, MPP1, TPSAB1, ARL4C, TUBA4A, NMU, S100A8, MYL2, NT5E, ALDH1A3, SLC12A2, KCTD12, PTGS1, PECAM1, MYH2, FST, RPS6KA2, TNNI2, NEB, TNNC2, S100A9, ZDHHC11, CD9, ZNF395, IGFBP7,
PTPRE, ACTA1, YBX3, EDN1, MAGEA3, PAWR, DPYSL2, CCL18, LDLR, AMIGO2, MALL, CCN1, MYL1, DKK1, INHBB, MAGEA6, BIK, RAI14, JUN, TOX3, KLHL41, FCGR2B, MT1E, GABBR2, DKK3,
F13A1, TCF3, TPSB2, CHST15, EIF5, EREG, ANXA1, TNNT1, TPM1

Decreased expression (78):
VCAM1, DDX17, CXCL12, ANK3, ADH1B, DTL, PIK3R1, HADH, TFPI2, NEFL, OLFM1, TCN1, TMED10, MAN2A1, MELK, TOP2A, UBE2A, TSPAN6, UGCG, MINDY1, CAPN6, KDM5D, GATA3, PRKCD, ADH5,
EIF2AK2, AKR1C3, CPS1, TOPBP1, CPNE3, UBE2C, HES1, XBP1, SORD, BACE2, STMN2, PCLAF, NAMPT, ATP1B1, FAM30A, C1S, MRPS2, EED, ALDH6A1, TCIM, ARMCX3, TGFBR3, TM4SF1, MFAP4, ANXA9,
UCP2, GNPDA1, PPIF, LGALS3BP, CRTAP, SLC25A36, TOMM70, STAT1, UBL3, CDKN1C, ESR1, LAMP5, WEE1, RNMT, HILPDA, CDK1, SMC2, TPD52L1, HOXA5, MBP, CDCA4, C1R, RNASE4, CCNF, FOLR1,
RRM2, HLF, IFITM1

Gene set: BRD-K26997899_-666_MCF7_24.0_h_10.0_um
